CPC016 A375 6H-olomoucine-10.0
Homo sapiens, Enrichr library LINCS L1000 Chem Pert

Set type: genes differentially expressed after treatment with a drug or compound
Resource: https://clue.io/

Up-regulated or higher (19):
- ALDH7A1 (aldehyde dehydrogenase 7 family member A1)
- ATG12 (autophagy related 12)
- CALM1 (calmodulin 1)
- CCR3 (C-C motif chemokine receptor 3)
- CES2 (carboxylesterase 2)
- CHAC1 (ChaC glutathione specific gamma-glutamylcyclotransferase 1)
- DDR2 (discoidin domain receptor tyrosine kinase 2)
- DNAH3 (dynein axonemal heavy chain 3)
- EI24 (EI24 autophagy associated transmembrane protein)
- GBE1 (1,4-alpha-glucan branching enzyme 1)
- HYAL4 (hyaluronidase 4)
- LHCGR (luteinizing hormone/choriogonadotropin receptor)
- MPZL1 (myelin protein zero like 1)
- MRPS2 (mitochondrial ribosomal protein S2)
- NPBWR2 (neuropeptides B and W receptor 2)
- PGGT1B (protein geranylgeranyltransferase type I subunit beta)
- PMP22 (peripheral myelin protein 22)
- PPP1R7 (protein phosphatase 1 regulatory subunit 7)
- STX1A (syntaxin 1A)

Down-regulated or lower (10):
CLTA, AP1M2, ADRB3, BDH2, HCG4B, CR2, CIB2, DPYSL4, DPT, DTNB
